Organism: Homo sapiens
Source: Harmonizome dataset LINCS L1000 CMAP CRISPR Knockout Consensus Signatures
Set type: gene perturbation
Association: gene-gene associations by differential expression of gene A following perturbation of gene B
Measurement: gene expression by L1000 assay

Increased expression (250):
HSPA1A, CARMIL1, XIC, IFI27, HSPB1, NUDT9, LAMC2, CDKN1A, NEAT1, CLTB, HSPA6, MGLL, F13A1, PELI1, QPRT, HOXC6, EIF5, ELK3, HMOX1, OXA1L, F2RL1, ZMAT3, BIK, INSR, TCP1,
MFAP5, COL15A1, HSPH1, IER5, MVP, ISG15, MX1, HSPA2, MAN1A1, SMC1A, SPRR3, GOLGA8A, OAS1, SLC12A2, SELENOP, HSPB8, FGF13, AKR1B10, ETS2, ECM1, ADGRG2, IGF2BP3, TCIM, DOCK9, KRT17,
ZNF165, KLF6, DUSP7, RBM5, CASP2, INPP4B, UGT2B28, RASSF2, EGR1, VWF, IGF1R, PABPC3, SLC39A8, SLC31A2, ALDH1A1, AFF1, RAMP1, PLOD3, MYO1B, HNRNPDL, TSPAN8, MXRA5, RAP1GAP2, UBA1, SPRR1B,
BCAR3, MTUS1, RELB, IGF1, KLK10, LAMB3, FOXO1, KDM6A, TIMP1, MAFB, TMBIM1, PTPN13, LAMA3, ZYX, AKAP8, JAK1, GSTP1, EIF2S3, STAP2, PTPRE, CYB5R2, TSC22D2, NFKBIA, SERPINB5, HEATR1,
ANO1, OASL, SHC1, OAS3, ARAP2, THBS2, HSD17B2, ALDH7A1, MX2, MSX1, DKK1, TGFBI, TIMM17B, FGD6, HSPA8, RBMS1, MKNK2, OPHN1, KIF2C, TPM4, CCT3, ITPR3, SLC20A1, HSP90AA1, OAS2,
CFD, SQSTM1, NUCLEOLIN, PLIN3, MYC, SLC67A1, SLC18A1, TUBB2B, GALNT6, TNFRSF10B, HSPD1, TAGLN, DYNC1H1, MYRF, S100A11, LRRFIP1, CD99, SRSF5, HECA, CCNA2, AHNAK, ZFP36L1, CARD10, PABPC4, ELF1,
FKBP5, PCBP1, DUSP4, TENT5A, SPRR2B, EIF4H, ZNF638, SASH1, DRAM1, AHSA1, IFITM3, CCND3, ITGA6, IST1, MCL1, PCSK5, RRAD, DHRS2, TWIST1, MRPL18, PNN, EFNA1, FBXW7, LSM5, PTK6,
TAC1, CDH5, ACKR1, UBXN7, RABEP2, SST, CALCA, DNAJB2, PKD1P1, PRSS21, SULT1A1, HOMER1, PARP12, L1CAM, IFI16, KYNU, MEF2C, HAL, GAS7, RASGRP3, WDR13, CMAHP, CSK, MAP7D1, DSG1,
SSBP2, GMDS, SERPINB4, P4HA2, ABCG1, CPT1A, NCK2, SYT1, OXTR, SNRNP70, CD93, ELL2, CRK, VNN1, TNNC1, PRRC2C, CLDN1, CYTH1, TUBA4A, SLC38A2, ZC3H11A, RELN, BMP2, PRDX1, DUSP6,
DSE, FMOD, MAF, PHIP, SPRR1A, ARGLU1, STX16, MAEA, DAPK1, CEMIP2, BID, AREG, STK10, CCL18, KLF4, ZNF160, AMDHD2, MAP4K4, COQ8A, SF3B1, UBR5, CDK5RAP3, PIP, S100A2, CNOT4

Decreased expression (249):
RPS4Y1, TMEM158, OLFM4, JCHAIN, LTF, EIF1AY, SRGN, CHI3L1, ALOX5AP, PRKCA, CNN3, SLC14A1, ITGAE, PCP4, MYBL1, CDC42EP3, TIMM22, AKR7A2, KDM5D, ENO2, CHKB, ID4, SLC25A4, BPI, CD2,
SAMSN1, PTGER4, CEACAM8, SCN3A, HNMT, AKT3, UCHL1, CETN2, NR2F1, DEFA4, PPP3CB, KRT19, ACP3, APOBEC3G, TRIB2, IDO1, MS4A3, P3H2, CD48, TOB1, CD177, IGFBP5, SCD, CXCL9, VCAM1,
RPA3, RRS1, GPR65, NIBAN1, DLEU1, VTCN1, BIN2, HBD, BASP1, HMGN4, CST7, TXNDC9, IL7R, RNASE6, HPGDS, PRG2, MFF, FCN1, BEX1, NUSAP1, ITGA8, PLPP3, PAK1IP1, RGS1, DCXR,
XCL1, CXCL13, MINPP1, PAGE4, PLAAT4, KIF20A, PDGFRA, DCK, ENPP4, PRUNE2, BNIP3, PITX3, SNCA, PTTG1, GNG10, ADAM9, MAD2L1, MMP12, LCN2, IL18RAP, PLPPR1, PFN2, CHI3L2, ADAMDEC1, TAL1,
CCR2, GALNT1, KLK3, COMMD8, TPSAB1, CEP15, GPX3, TSNAX, KDELR2, KLRB1, CCNB2, C1orf54, SDHAF3, LAPTM4B, NIPSNAP2, TCEAL1, RTN1, HTRA1, GLUD1, AKR7A3, CCL5, FCER1A, TMEM38B, CENPU, CD38,
AHSP, S100A12, LAIR2, EFHD1, FXYD2, SCRG1, NELL1, LST1, CXCL11, DNAJB9, TSPAN6, ALDH3A2, DLD, VBP1, COG7, NOC3L, BIRC5, GJA1, GNA11, SOX11, RGS10, GSAP, AIMP1, PTPRD, LDOC1,
CAPG, EAF2, HERPUD1, PMP22, PTP4A2, WWTR1, DPM3, SLC37A4, TMEM14B, EPHX2, RANBP1, FIS1, RNASE2, PDCD10, VEGFA, ELOVL6, POLR2L, POLE2, ZDHHC4, DNASE1L3, EAPP, KLK2, LGALS2, TM7SF2, THAP12,
WFDC1, COPS4, PLOD2, RTN3, ITGB3BP, APIP, CD58, EXTL2, NAMPT, CD69, SCARA3, NXN, MAMLD1, ISCA1, IDI1, GZMA, NXT1, SRC, FXYD3, C1QBP, SLC6A8, KLF1, COL4A3, DDX3Y, CITED1,
ATP6V0E2, IL2RB, SUPV3L1, FASN, ARG2, ALG8, OAT, AOC1, CRNKL1, MRPL49, CYP1B1, PRKAR2B, FZD1, HMGN2, RAB33A, NEK2, MSMB, SOX9, BBOX1, SKP1, LGR5, ARL3, PKIG, ACTR6, AP3M2,
CRLF1, BNIP3L, SAR1B, CTNND1, ASB13, AGT, UFSP2, NKG7, SPART, CLC, CCL2, GFAP, MEIS2, TRAPPC4, LEPR, CD9, CDH1, DENND2B, HMGCR, SORT1, THAP10, SLC4A1, SPOCK1, THAP1

Set: CYP24A1
cytochrome P450, family 24, subfamily A, polypeptide 1. This gene encodes a member of the cytochrome P450 superfamily of enzymes. The cytochrome P450 proteins are monooxygenases which catalyze many reactions involved in drug metabolism and synthesis of cholesterol, steroids and other lipids. This mitochondrial protein initiates the degradation of 1,25-dihydroxyvitamin D3, the physiologically active form of vitamin D3, by hydroxylation of the side chain. In regulating the level of vitamin D3, this enzyme plays a role in calcium homeostasis and the vitamin D endocrine system. Alternatively spliced transcript variants encoding different isoforms have been found for this gene. [provided by RefSeq, Jul 2008] (NCBI Entrez Gene Database, 1591)
Link: https://ncbi.nlm.nih.gov/gene/1591
